BRD-K10870738_CDC_HA1E_24.0_h_10.0_um
Homo sapiens, Harmonizome dataset LINCS L1000 CMAP Signatures of Differentially Expressed Genes for Small Molecules

Set type: small molecule perturbation
Association: gene-small molecule associations by differential expression of gene following small molecule perturbation
Measurement: gene expression by L1000 assay

Increased expression (36):
S100P QPCT CD40 MARS1 ETS2 SLC38A1 E2F2 SAT1 ASS1 CHGB KMO FEZ1 1060P11.3 SLC39A8 MCOLN1 TCIM CRISP3 BLVRB DDIT4 ACKR3 PEX11A TMSB15A CYP26B1 SNAP25 WFDC1
CLPTM1 CPS1 AKR1C3 CXCL10 PDIA3 OLFM1 PLA2G4A TMEM176B FHL1 KYNU HMOX1

Decreased expression (49):
- CCL2 (C-C motif chemokine ligand 2)
- CHRDL1 (chordin like 1)
- CNN3 (calponin 3)
- COL1A1 (collagen type I alpha 1 chain)
- CRISPLD2 (cysteine rich secretory protein LCCL domain containing 2)
- CRYBG1 (crystallin beta-gamma domain containing 1)
- CX3CR1 (C-X3-C motif chemokine receptor 1)
- DCBLD2 (discoidin, CUB and LCCL domain containing 2)
- DHCR24 (24-dehydrocholesterol reductase)
- DLK1 (delta like non-canonical Notch ligand 1)
- FABP4 (fatty acid binding protein 4)
- FDFT1 (farnesyl-diphosphate farnesyltransferase 1)
- H2BC12 (H2B clustered histone 12)
- H2BC5 (H2B clustered histone 5)
- HAS2 (hyaluronan synthase 2)
- HOXA5 (homeobox A5)
- IGHM (immunoglobulin heavy constant mu)
- IGKV4-1 (immunoglobulin kappa variable 4-1)
- INSIG1 (insulin induced gene 1)
- LDLR (low density lipoprotein receptor)
- LGALS3BP (galectin 3 binding protein)
- LOX (lysyl oxidase)
- LRRC17 (leucine rich repeat containing 17)
- MSMO1 (methylsterol monooxygenase 1)
- PDGFC (platelet derived growth factor C)
- PEG10 (paternally expressed 10)
- PHLDA1 (pleckstrin homology like domain family A member 1)
- PLAC8 (placenta associated 8)
- PLAU (plasminogen activator, urokinase)
- PTX3 (pentraxin 3)
- PUF60 (poly(U) binding splicing factor 60)
- RBM47 (RNA binding motif protein 47)
- RPA3 (replication protein A3)
- RPL38 (ribosomal protein L38)
- RPS11 (ribosomal protein S11)
- S100A10 (S100 calcium binding protein A10)
- S100A2 (S100 calcium binding protein A2)
- SEMA3C (semaphorin 3C)
- SGCE (sarcoglycan epsilon)
- SLIT2 (slit guidance ligand 2)
- SNRPE (small nuclear ribonucleoprotein polypeptide E)
- SORL1 (sortilin related receptor 1)
- SPON1 (spondin 1)
- SRPX (sushi repeat containing protein X-linked)
- TACSTD2 (tumor associated calcium signal transducer 2)
- TFF3 (trefoil factor 3)
- TGFBR2 (transforming growth factor beta receptor 2)
- TNC (tenascin C)
- VCAN (versican)
